Organism: Mus musculus
Source: Enrichr library RNAseq Automatic GEO Signatures Mouse
Set type: genes differentially expressed between conditions of a GEO RNA-seq study

Up-regulated or higher (250):
1810055G02Rik, Abcb10, Abce1, Acvr1, Ada, Adamts6, Adcy1, Aff1, Aff4, Ak5, Alkbh1, Ankrd27, Arhgef40, Atg2b, Atp10a, Atp2b4, Atp2c1, Avpr1a, Bmal1, Bmpr2, Cacna1g, Ccn1, Ccn2, Ccn4, Cd44,
Cdc42bpa, Cdh6, Cdr2, Chst11, Chsy1, Cnot12, Coq10b, Cpeb2, Creb3l2, Csf1, Cspg4, Csrnp1, Csrp2, Ctla2b, Ctps1, Cxxc4, Cxxc5, Dact3, Dcaf10, Ddr1, Dhx33, Dnpep, Dock5, Dok5, Dusp4,
Eaf1, Eed, Efhd2, Egr2, Ehbp1l1, Enc1, Enpp1, Ext1, Fam91a1, Fam98a, Fat4, Fgd3, Fgf12, Fgf2, Fhip2a, Fhl2, Fkbp5, Foxp4, Fpgs, Fstl3, Gadd45g, Garem2, Gja3, Gjb3, Glis1,
Gmppb, Gnaq, Golph3, Golt1b, Gopc, Gpsm1, Grem2, Gspt1, Has2, Hbegf, Heatr1, Heatr5a, Hk2, Homer1, Hr, Hs6st1, Htr1b, Ibtk, Id2, Ifitm10, Il11, Il6, Inhba, Iqgap1, Irak2,
Itga5, Jag1, Jmjd6, Junb, Kcnh1, Kctd11, Klf13, Klf16, Klhl29, Kpna1, Larp4, Lef1, Lemd3, Lhx4, Lif, Limk2, Lin7c, Lox, Lrig3, Lrrc4c, Lrrc59, Lrrfip1, Maff, Map2k1, Mdga1,
Megf10, Mex3c, Mical2, Micall1, Mims2, Mob3a, Mphosph10, Msrb3, Myo1d, Nav2, Nbea, Nbeal1, Ncam1, Ndel1, Nectin3, Nfatc1, Nifk, Noazfp, Nog, Nop58, Nox4, Nuak1, Nup58, Olfm2, P4ha3,
Pak1ip1, Palld, Papss2, Pcsk5, Pde4d, Pde4dip, Pdlim1, Pdzrn3, Peg12, Phldb2, Picalm, Plcxd2, Plk2, Pmepa1, Polb, Polr1g, Polr3d, Ppme1, Ppp1r13l, Pprc1, Prkab2, Prkar2a, Ptgs2, Pwwp2b, Qki,
Rabgef1, Rap1gap2, Rara, Rasl11b, Relt, Rflnb, Rnf19b, Rrp8, Runx1, Rusc2, Selenos, Senp5, Serpine1, Sh2b2, Ski, Skic3, Skil, Slc20a1, Slc25a32, Slc26a2, Slc2a1, Slc39a14, Slc4a7, Slc66a2, Smad6,
Smad7, Smarcd3, Smurf1, Smurf2, Snx7, Sphk1, Spire1, Spsb1, Srm, St6galnac4, Stk38l, Tatdn2, Tbc1d1, Tent4a, Tgfbr1, Thbs1, Tiam1, Tmcc3, Tmeff1, Tmf1, Tnfrsf11b, Tnfrsf12a, Trim67, Tsku, Tsr1,
Tuba1c, Uap1, Ube2f, Ube2j1, Ube2ql1, Uso1, Usp12, Usp16, Ust, Vasn, Vegfa, Vkorc1l1, Wdr43, Whrn, Wnt1, Wnt5a, Wwc2, Yrdc, Zbtb1, Zfp423, Zfp451, Zfp804a, Zfp9, Zmiz1, Zswim6

Down-regulated or lower (250):
2810408A11Rik, 9930012K11Rik, Aarsd1, Abcc5, Abcd4, Abl1, Acot2, Acp6, Acy3, Adam11, Adamts15, Adamts5, Adm, Adnp, Aldh5a1, Amdhd2, Amigo1, Amot, Ampd3, Angptl4, Ankrd13b, Ano8, Anxa11, Apbb1, Apln,
Arhgap20, Arhgap6, Arrdc3, Arvcf, Aspa, Atf7ip, Atp2b1, Atxn7l1, Bbc3, Bex3, Bnc2, Brdt, Btbd2, Carmil3, Casp9, Cavin2, Cbx6, Cbx7, Ccdc13, Ccdc149, Cdc42ep2, Cdk2ap2, Cfap119, Chst1, Cirbp,
Cldn1, Cln8, Cmpk2, Cnppd1, Coq8a, Ctnnal1, Cul9, Cyria, Dab2, Dbp, Ddit3, Dennd2b, Dlgap2, Dmtn, Dnmbp, Dtx4, Dyrk1b, Ech1, Echdc3, Ednrb, Eeig1, Elovl6, Eno2, Enpp4, Eps8,
Etfbkmt, Exoc3l4, F2rl1, Fam110b, Fam117a, Fam124a, Fam13a, Fam13c, Fam171a2, Fam43a, Fam53b, Fbf1, Fbxo21, Fibin, Fignl2, Flcn, Fn3k, Foxo3, Frmd5, Galnt18, Gamt, Gas1, Gdpd1, Gfra2, Gjc3,
Gli2, GM42742, Gm8113, Gpr88, Gprc5b, Gpsm2, Gramd4, Gtf2i, H1f0, Hexim1, Hspa12a, Icosl, Il16, Ip6k1, Irgm2, Jade2, Kat6b, Kcna1, Kif13b, Klhdc7a, Klhl3, Ldb1, Lgals4, Macroh2a2, Mamstr,
Map2k6, Meis1, Meis2, Mindy1, Mitf, Mocs1, Mov10, Mrgprf, Naprt, Neurl2, Nfia, Nfib, Niban1, Cnp, Nr1d1, Nr2f1, Nrxn2, Nsmaf, Nthl1, Nudt13, Nynrin, Orai3, Palm, Pamr1, Patz1,
Pdgfra, Pdk2, Pdlim2, Pdp1, Per3, Pgpep1, Phf21a, Phlda1, Pi15, Plekha6, Plekho2, Pnpla2, Pnrc1, Polr2a, Ppargc1a, Prkar2b, Prkd2, Ptges, Ralgds, Rapgef3, Repin1, Rere, Retreg2, Rgl1, Rgma,
Rigi, Rnf213, Rpp25, Rspo2, Rufy1, S100a10, Samd14, Selenbp1, Sema3a, Sema3e, Sema4b, Sema5a, Serpinb6b, Sfxn5, Sh3d19, Sik2, Sik3, Sipa1l3, Slc25a42, Slc40a1, Smad3, Smarca2, Snx33, Spata25, Spsb2,
Srpk2, Stambpl1, Stard9, Ston2, Syne3, Syngap1, Tamalin, Tap1, Tbc1d2b, Tfap4, Tgfbr3, Thbd, Tmem198b, Tmem53, Tnrc6b, Tns2, Tob1, Traf3ip2, Trafd1, Trim21, Triobp, Tshz1, Tspyl5, Txnip, Tyk2,
Uap1l1, Unc5a, Vav3, Vipr2, Vldlr, Vsig10, Washc1, Wdr45, Ypel4, Zbtb12, Zc3hav1, Zcchc24, Zfhx2, Zfp369, Zfp36l2, Zfp395, Zfp462, Zfp467, Zfp608, Zfp945, Zfpm2, Zfyve1, Zmym3, Zmynd12, Zrsr2-ps1

Gene list: Arterial Pasmcs Bmp9 10 GSE147376 1
Study: GSE147376
